NHS
Homo sapiens, Harmonizome dataset LINCS L1000 CMAP CRISPR Knockout Consensus Signatures

Nance-Horan syndrome (congenital cataracts and dental anomalies). This gene encodes a protein containing four conserved nuclear localization signals. The encoded protein functions in eye, tooth, craniofacial and brain development, and it can regulate actin remodeling and cell morphology. Mutations in this gene have been shown to cause Nance-Horan syndrome, and also X-linked cataract-40. Alternatively spliced transcript variants encoding different isoforms have been described for this gene. [provided by RefSeq, May 2014] (NCBI Entrez Gene Database, 4810)

Link: https://ncbi.nlm.nih.gov/gene/4810
Set type: gene perturbation
Association: gene-gene associations by differential expression of gene A following perturbation of gene B
Measurement: gene expression by L1000 assay

Increased expression (249):
MAP7, CXCL9, EPB41L4B, CXCL14, TOX3, DYNLL1, SLC38A1, CCL19, CTNND1, ADGRF5, NFATC3, PTGER4, RHOBTB3, LIMCH1, SPINK2, PHACTR2, CXCL12, DEGS1, PMP22, NVL, MAF, MGLL, AUTS2, RIN2, C1QA,
S100A8, FABP4, NEBL, CXCL13, EPHB2, SERPINB5, BASP1, ATP8A1, DAB2, DOCK9, GALNT3, NAV2, RAD23B, HOPX, ADAMDEC1, CD36, S100P, GBP1, LIMA1, GREM1, ABCG1, COXFA4L2, JCHAIN, CCR7, SLC39A8,
TUFT1, CST6, AKR7A2, MCOLN1, GZMK, RGS5, RFTN1, ANO10, MMP9, GNG11, SNAI2, HK2, PDE10A, PPARG, MIR22HG, CXCL10, AKR7A3, KRT17, NEAT1, PRSS3, RNF128, PEG10, KRT7, CALML3, IL18,
CTSC, S100A2, GNA11, NELL1, TFF3, CALML5, GZMA, CCNA2, TGFBR2, AMIGO2, CDH11, FSCN1, ESRP2, SOWAHC, MARCKS, PRKACB, GAL, CYTL1, HMGCS2, PGAM1, SLC27A2, DNAJA3, ID1, DSP, CEACAM6,
IKBKE, ZNF652, LOXL2, KRT20, JAG1, C1QB, SFRP1, THBD, DENND1B, CENPU, SOX9, PXDC1, TPSAB1, LYZ, PLCB4, IDO1, INSM1, TIMM13, GNG12, EXPH5, MYO1B, UXT, RAMP3, CALD1, KRT14,
TIMM9, TGFBI, LSM5, ZNF395, CA12, ADM, KRT16, TPCN1, DKFZP586I1420, DNASE1L3, ADIRF, ACTN4, PLXNA2, ABCA2, AHR, TNS3, DSE, QSOX1, FN1, MUC2, LAMB1, ZNF91, FST, MCTP2, CDS1,
RGS13, GZMB, CPE, CST7, ZBTB20, SH3BGRL, RND3, EPAS1, THBS1, IGFBP4, FAM162A, CAMK2N1, PLS3, TMEM204, PFDN4, KLF4, STK39, LORICRIN, CPB1, KIT, MS4A1, FBN1, TIMP3, SPINK4, DNAJC12,
CGA, ST3GAL4, HIRA, HSPA5, NUAK1, CDC42EP3, LRP2, NTRK2, BCAR3, NDRG1, CRIM1, LYPD3, SPRR1B, LGALS2, TSC22D2, SNX11, S100A7, CHGB, SLC29A1, GGT1, FSTL3, UCHL3, EPB41L3, SLC31A2, SEPTIN8,
LGR4, FGL2, IRF8, PAX5, GPSM2, ACSL1, CAVIN1, PERP, COL15A1, KRT6B, GNAS, MTCL1, CYFIP2, KRT6A, GATAD2A, PPP3CA, SMURF2, HAUS3, AMOTL2, MEX3D, RHOBTB2, SDC2, CADM1, GLS, HSD11B2,
PLXNC1, DST, LEPROTL1, UTRN, NLRP2, ITGA6, BSG, CLC, DDAH1, NGF, SH3YL1, DSG3, EFHD2, DOCK10, TES, ENPP2, CDHR1, STX3, TP63, CD22, COL17A1, REG1B, SFN, MAB21L2

Decreased expression (250):
STEAP1, SPON1, CHEK2, CP, USP7, WFDC2, CFI, MUC16, MSX1, PUF60, CLDN10, CCL20, MDK, LTF, MMP7, CASP10, DOK5, ALDH1A2, FOXG1, IGFBP2, IFITM2, TNNT1, YBX3, ELOVL2, SLPI,
TPM2, MYBPC1, SCGB2A1, MSLN, GABRP, GREB1, TSPAN8, MRPS16, SIRT3, MSMB, CFB, CXCL5, DEPP1, FGG, EYA2, ELF3, TNFAIP6, ESR1, CDH2, EIF1AY, CCK, ISG20, SULT1A1, GSAP, MLF1,
ANXA11, DNTT, SLC2A3, SNCA, MAOB, ALDH5A1, CYBA, DDX11, CLEC11A, GPM6B, TMSB15A, CYP4B1, C3, OXTR, FGB, CSPG5, NRN1, DRC9, IFITM3, CES1, TFPI, SORBS1, SOX17, SYNE3, RPS4Y1,
AQP9, SELENOW, PIR, IFITM1, TMEM100, PELI2, EIF5A, PLP1, AKAP7, SYBU, GYPC, HOXB2, HP, GPRC5B, HSPA1A, ASRGL1, NPTXR, CHST7, CPM, DEFB1, BEX1, LYPD1, CA3, FABP7, PTPRZ1,
TNNC1, MPP1, NDP, C1S, FOLR1, CYP1B1, IFI16, KLK11, MMP11, GLUL, OLFML3, ATF4, GMPR, INHBE, KLHL41, AMDHD2, UGT2B28, SCGB1A1, ARG2, DES, TUBA1A, AMPH, PSAT1, ENO2, CETN2,
MPPED2, KRT13, TMOD1, KRT15, SEZ6L2, IL1R1, SMARCD3, AP1S2, GAPDH, SERPING1, RAI2, TMEM255A, SERPINA3, PMP2, SLC35E3, PINLYP, NUDT11, UCHL1, CD99, ABCG2, HERC5, CXCL8, CLNS1A, GAS7, KDELR3,
ST8SIA1, CSRP3, ALDH1A1, BCAT1, F3, RUNX1, HSD11B1, ST6GAL1, PRKD1, TNFAIP2, SMPX, FLOT1, SYNM, IL1RAP, BTG2, LCN2, MYO1C, PTP4A3, FCGRT, MME, CD200, PSPH, SRR, CAPNS1, FBXO11,
AGT, GPX7, IL1R2, LSM1, TSPAN7, ARHGAP26, LMO2, B9D1, ATF3, SLC47A1, SNHG32, PLGRKT, HIGD2A, MYL2, ASS1, MYOZ2, DIRAS3, NQO1, LGALS13, KRT19, ACP3, TXNIP, EMX2, CRYM, ABI2,
MUC5B, GPX1, RGS10, RAMP1, ASH2L, COL5A2, SERPINB8, APOB, ANXA1, IL15, DZIP1, MYH2, ST3GAL6, SLC7A11, RCAN1, ECI2, MICB, SLC39A4, FLI1, TXNL4B, AZIN1, SERPINA5, SULT1A2, RLN1, MAGEH1,
PLSCR1, MBOAT7, LRRC17, BAMBI, TPM3, DYNC1I1, ETV5, TRIM22, IGFBP1, HPSE, VAMP5, ADA, LILRA2, GFPT2, RUBCNL, TRIM5, RTP4, ANG, SOD2, APOBEC3G, TANK, LAPTM5, PHACTR1, ASNS, VCAN
